Set: BD-01-RI07_10uM
Species: Homo sapiens
Database: Harmonizome dataset NIBR DRUG-seq U2OS MoA Box Gene Expression Profiles
Description: Dose=10uM, Src kinase inhibitor PP2, Src Kinase Inhibitors targeting FYN, HCK, SRC (Novartis, 4878)
Link: https://pubchem.ncbi.nlm.nih.gov/compound/4878
Set type: drug perturbation
Association: gene-drug perturbation associations by differential expression of gene following drug perturbation
Measurement: gene expression by RNA-seq

Increased expression (143):
ID3, NNMT, KRT81, NT5DC2, IL6, RACK1, ID1, C11orf24, IL18, SAA2, BEX2, MT1E, INSL4, CTSL, MYL6B, CEBPD, MT2A, SCNN1A, NFKBIA, RPS25, BLOC1S1, RPL13A, EGR4, NR4A3, RPL10A,
MAGED2, RPL15, TMSB10, CSRP1, RPL7A, C12orf57, CCNI, RPL12, RPL37, REXO5, MRPL13, RPL5, RPS2, UBE2QL1, MDK, RPS18, RPL23, DDIT4, IFI27L2, NBEAL1, NPC2, CXCL8, FAU, RNPS1, F2R,
ATP6V0B, LAYN, MS4A15, S100A6, C3, FST, CITED2, SOD2, INMT, C11orf86, NCR3LG1, RPS19, MFAP5, FTH1, RPS4X, NR4A1, RPL29, CCN3, RPS8, RPL3, SPINK4, NOP53, RPL11, ATP5MC2, IFITM3,
RPL28, POLR2G, PCOLCE, GRHPR, TM4SF1, GAS1, AVPI1, PSME1, RSU1, RPL35, SERF2, AKR1A1, TCF21, MAFF, COMMD6, RPS10, RPL18A, DPM3, LAMTOR2, ECI1, SMIM29, TMEM158, ZMAT4, RNASEK, TRAPPC6A,
CLDN1, RPL31, EIF3L, KIFC3, C1S, IL24, WWC1, NDUFAF3, SDC4, SELENOP, GNG11, ISG15, GLRX, BAX, CLMB, BDNF, SLC38A2, MRPS16, NME3, TRPM3, SLC16A6, IGFBP4, METTL26, CMTM3, RPS5,
CCDC121, RPL6, ANTXR1, CD63, CNPY2, AK5, HDDC3, ADM, PLPP3, SDF2L1, UXT, EIF3F, ACTG1, ZFP30, TSTD1, FES, ATRAID, BMP2

Decreased expression (252):
CLPTM1L, PMEPA1, REXO2, JPT1, MFAP2, DNAJB2, SERPINE1, TGFBI, FOXS1, HSPB1, MYEOV, AP2S1, SYNPO, SLC12A7, CLDN4, GADD45B, TPI1, CAVIN1, EIF5AL1, DOK7, GAPDH, PDXK, LMNA, HSP90AB1, TAGLN2,
SNRPB, PDLIM7, MRPL14, AP1M2, KRT17, NPLOC4, PHLDB1, PPP1R13L, LOC112694756, BOP1, EEF1A2, KRT75, WNT11, PSMD3, CGB8, EIF6, TEF, UBL4A, IER3, PRDX1, MYO1E, UBE2C, PSMD2, TPM1, TUBA4A,
CLU, ADRM1, TINAGL1, MAP7D1, GLS2, COL1A1, NR1D1, FUS, RNASEH1, ENO1, SCX, CARD10, NTMT1, ARSI, SLC3A2, MYL9, ZNF740, THY1, SLC2A1, VCP, MED16, METRNL, DDAH2, PDLIM1, AXL,
TAGLN, CALB2, AMIGO2, EIF3C, SERPINH1, MICALL1, CD151, CLTB, BIRC7, HSPBP1, UNC13D, DNAJB1, MRTFA, MAB21L4, RNF187, PLIN3, PSMD8, HNRNPA2B1, FRMD6, HSD17B10, HRNR, FLNA, KRT8, CAPNS1, SNX8,
PPP2R1A, ASB6, MAP2K2, LOXL4, WNT6, L1CAM, ANXA8L1, FZD2, NF2, LSM7, LRRN1, C5orf46, MINDY4, CGB3, S100A2, RAB7B, HSD17B4, HMGA1, RBP1, PDLIM2, FLNC, PDLIM4, ZNF592, OAZ1, FIBCD1,
PLEKHG3, FHL2, SEC61A1, MN1, GPC1, ADGRG1, CALM2, AATF, ANXA2, SAFB, TNNI3, VPS72, BAIAP2, HSPA4, LMCD1, HDGF, LFNG, DYSF, NDUFAF8, CALR, MISP, SCD, CDC34, ZYX, ATP6V0D1,
CRIP2, POLR2E, WDR18, NHP2, KLHL25, GET4, RARA, LACTB, PFDN1, SOX9, PPP1CA, TRIM28, KCNMA1, PHLDA2, STEAP3, CCND1, MLF2, SEC14L3, TAF6, ARHGEF40, UBC, CLIC3, SPSB1, SRMS, ETV4,
TOMM40, RBM3, C19orf53, PMF1-BGLAP, TFDP1, ARHGDIA, SLC16A3, CLIC1, EPHB2, GADD45GIP1, ASCC2, DNAJC5, NDUFC2, AGPAT2, ZXDB, CCT7, SPANXB1, TIMM13, ABCF3, HPS4, BAG6, DHX30, ATP5F1D, FGF21, TMEM63B,
USP5, WNT5B, KLK6, EDARADD, ACTR1A, ATOX1, GNB2, MAPK11, PEX14, MYH9, PRPF8, SGCA, DVL1, PDZD2, FDFT1, PLEKHJ1, FKBP4, S100A10, PEA15, TXNRD2, NOC4L, FTSJ1, SNRNP70, SEMA7A, SPARC,
SERTAD1, EDN2, RASSF7, NDUFA9, KRTAP2-3, ARFGAP1, FOXO6, TIMM44, SSNA1, AHNAK2, SIPA1, GIPC1, UBA1, TOMM22, ROMO1, CYTH1, RBM8A, MMP2, LASP1, EEF2, ABCB9, GNAI2, NDST1, MON1A, CDC37,
MRGBP, CLTCL1
